# AC-93-LT43_0.1uM

Organism: Homo sapiens
Source: Harmonizome dataset NIBR DRUG-seq U2OS MoA Box Gene Expression Profiles
Set type: drug perturbation
Association: gene-drug perturbation associations by differential expression of gene following drug perturbation
Measurement: gene expression by RNA-seq

Dose=0.1uM, US11458138, Example 133, LATS inhibitor;Yap pathway activator targeting LATS1, LATS2 (Novartis, 137350911)

Increased expression (13):
- KRT17 (keratin 17)
- TAGLN (transgelin)
- MYEOV (myeloma overexpressed)
- IER3 (immediate early response 3)
- SNU13 (small nuclear ribonucleoprotein 13)
- MYL9 (myosin light chain 9)
- C5orf46 (chromosome 5 open reading frame 46)
- S100A11 (S100 calcium binding protein A11)
- CRYAB (crystallin alpha B)
- IGFL3 (IGF like family member 3)
- PDLIM4 (PDZ and LIM domain 4)
- AMIGO2 (adhesion molecule with Ig like domain 2)
- CD70 (CD70 molecule)

Decreased expression (9):
- MT2A (metallothionein 2A)
- RRM2 (ribonucleotide reductase regulatory subunit M2)
- CPA4 (carboxypeptidase A4)
- DHRS2 (dehydrogenase/reductase 2)
- MT1E (metallothionein 1E)
- STMN1 (stathmin 1)
- FTL (ferritin light chain)
- CTDSP2 (CTD small phosphatase 2)
- PLAC8 (placenta associated 8)

Link: https://pubchem.ncbi.nlm.nih.gov/compound/137350911
